Silenced gene: FBXL5
Species: Homo sapiens
Database: CM4AI KOLF21J CRISPRi Gene Perturbation Atlas, Harmonizome

Up-regulated genes (236):
ABHD15, ABI3, ACOX2, ACTL10, ACTL7A, ACTRT1, AGAP2, ALLC, ALX1, AMBP, AMDHD1, ANGPTL8, ANKRD40CL, APBA1, APOC2, APOH, ARHGEF7, ARL11, ARMCX5-GPRASP2, ASB15, ATP10B, ATP13A4, ATP1A4, B3GALT2, BCL2L14,
BCL2L15, BCORL1, BKGD, BMERB1, C10orf90, C19orf38, C1QTNF1, C2CD4B, C4orf54, CA3, CAPN14, CCNA1, CD86, CDHR4, CDHR5, CDK2AP1, CDK5R2, CEP85, CFAP184, CFAP65, CFHR3, CHCHD6, CIMAP1D, CLEC4D, CLIC1,
CLIP4, CLTA, CMTR1, CNOT9, CPED1, CPHXL2, CST11, CTRC, CYP26B1, CYP27B1, DDT, DLL3, DPCD, DRD2, DRICH1, DYNAP, EMP1, EQTN, ERCC6, ERFL, EXO5, FAM133A, FAM25C, FCMR, FGF22,
FLI1, FOS, FOXD1, FOXD4L5, FOXJ1, FUT3, GABRB1, GALNT5, GALR3, GFI1B, GIP, GNAT2, GNG8, GOLPH3L, GPBAR1, GPR20, GPRC6A, GTPBP2, H2BC1, HAS1, HAUS8, HES3, HHEX, HIGD2B, HNF4A,
IGFL3, ITGB6, ITIH6, KCNE3, KDM3A, KRT86, LIME1, LOC124906010, LTF, LURAP1L, LYG1, LYL1, LYZL6, MAGEH1, MAGIX, ME2, MEGF9, MEIKIN, MEIOB, MEIS3, MIP, MISP, MON2, MUSTN1, MYL3,
NDRG1, NDUFS5, NEDD8, NPAS4, NPIPA9, NWD2, OLIG1, OR2A2, OR2A42, OR2J3, OR51B5, OR51M1, OR52H1, OXER1, PCDHGA11, PDF, PDSS2, PDYN, PEAR1, PGBD4, PGM5, PHOSPHO1, PITX1, PIWIL2, PLA2G2A,
PLA2G2C, PLCZ1, PMP2, POTEI, PRDM1, PRH2, PRKD3, PRR4, PRRX1, PSD2, PSMA8, PSMD8, RAB7B, RAG1, RBKS, RBMS2, RELN, RFPL3, RHCG, RNASE9, RNF148, RPGRIP1L, RPL39, RS1, RTL1,
RTL8C, RXRG, SAMD15, SCD5, SCG2, SELENON, SEPTIN12, SERPINE3, SERPINI2, SH2D7, SHISA3, SHISA7, SIM2, SIX3, SKOR1, SLC17A7, SLC1A2, SLC22A11, SLCO2B1, SLITRK1, SMIM20, SOSTDC1, SP6, SPAG16, SPDYE18,
STAB1, STK40, TAS2R42, TBCB, TBXA2R, TEX53, TFF2, TGFB3, THTPA, TLR2, TMEM215, TMEM225B, TMEM31, TMT1B, TTPAL, TUBGCP3, TXK, UNC45A, UNC93A, VAMP5, VN1R5, WDR93, XRCC1, ZACN, ZBP1,
ZMYND15, ZNF365, ZNF441, ZNF479, ZNF556, ZNF582, ZNF648, ZNF705A, ZNF804B, ZNF853, ZZEF1
